Organism: Homo sapiens
Source: Harmonizome dataset NIBR DRUG-seq U2OS MoA Box Gene Expression Profiles
Set type: drug perturbation
Association: gene-drug perturbation associations by differential expression of gene following drug perturbation
Measurement: gene expression by RNA-seq

Increased expression (31):
PPDPF, RPL31, PHPT1, HSPB1, SERP1, TNNT1, CLPP, ITM2C, VAPA, WDR13, PGP, SDSL, EIF5AL1, MTA3, COPZ1, PRRX2, GRINA, RHOG, GNA12, PRKCZ, POPDC2, FBXW5, ITGB1, MVP, C19orf33,
NDUFV3, DEPP1, CDC20, COX8A, NSMCE1, APEH

Decreased expression (9):
AGPAT1 SGCB RAD23B XPNPEP3 FAM111A RIMS4 SLC2A3 RTL8B ATP6AP1

Set: CB-44-FA25_0.1uM
Dose=0.1uM, N-Tosyl-L-phenylalanyl chloromethyl ketone (Novartis, 439647)
Link: https://pubchem.ncbi.nlm.nih.gov/compound/439647
